Set: States New Class Enhancers GSE57403 1
Species: Mus musculus
Database: Enrichr library RNAseq Automatic GEO Signatures Mouse
Study: GSE57403
Set type: genes differentially expressed between conditions of a GEO RNA-seq study

Up-regulated or higher (250):
2610008E11Rik, 3830403N18Rik, Abracl, Acap2, Acsf2, Actc1, Adamts7, Adcy6, Adrb1, Akt3, Asb4, Atp13a2, Atrnl1, AU022252, AU040320, B4galt4, Bag2, BC034090, BC064078, Bin1, Bpnt2, Btbd17, Ca14, Cacna2d1, Cacnb2,
Cadm4, Cald1, Cap2, Capn2, Cbr1, Ccdc50, Cd24a, Cd59a, Cd99l2, Cdh2, Cfap44, Chchd7, Chrna3, Chst1, Cldn11, Clic1, Cmtm3, Cmtm8, Cpe, Crb2, Cx3cl1, Cxadr, Cyp4f15, Dclk1, Ddah2,
Ddr1, Dync2h1, Dynlt5, E2f5, Eml1, Enkur, Enpp3, F2r, Fabp5, Fam171a2, Faxc, Fbn2, Fezf2, Fgd3, Fgfrl1, Fignl2, Fjx1, Fos, Fv1, Fzd1, Fzd2, Gas1, Rgs16, Gdpd3, Gem,
Gm10359, Gm12671, Gm7901, Gnas, Golim4, Gpc3, Gpr153, Grb10, Gstm5, Gulp1, H1f0, H2-K1, H2-Q6, H2-Q7, Heg1, Heph, Hif3a, Hmga2, Hmgcs2, Hspa4l, Hunk, Ier5, Ifngr2, Ift81, Igf2bp2,
Igfbp2, Igfbp4, Igfbp5, Ism1, Itga8, Itm2c, Jak2, Jcad, Jph1, Junb, Katnal1, Katnal2, Kcnj3, Kirrel1, Klhl30, Klhl4, L3mbtl3, Lbh, Lclat1, Lfng, LHFP, Tbx1, Lix1l, Lpp, Lratd1,
Lrig1, Lrrc46, Lrrc4b, Lrrc8b, Maged2, Maml3, Manea, Maob, Map3k19, Marcks, Mdfi, Megf10, Megf6, Mfap2, Mib1, Pfn2, Mthfd2l, Mxd4, Nab1, Ncoa4-ps, Nnat, Arc, Nphp3, Nrep, Nuak1,
Opn3, Id3, Pam, Parp8, Pax3, Pax7, Pcdhb17, Pcdhb18, Pcdhb19, Pcdhb20, Pcdhb21, Pcdhgb6, Pcdhgb7, Pcdhgc3, Pde10a, Pde3b, Pdzrn3, Pea15a, Peg10, Pex2, Phc2, Phgdh-ps1, Pik3ip1, Pkdcc, Pknox2,
Pnma8b, Pogk, Ppp1r1a, Ppp1r2, Ppp3ca, Prex2, Prnp, Pth1r, Pxdn, Pygl, Rab3b, Rab8b, Rbmx, Rcn2, Rcn3, Rell1, Rflna, Rftn2, Rgl1, Rgs3, Rhobtb3, Rnf103, Rnf217, RP24-78F23.1, Rsph3b,
Samd4, Scamp1, Scg2, Sdsl, Selenop, Serinc5, Serpinb6b, Shisal1, Sirpa, Six5, Slc22a23, Slc25a51, Slc38a3, Slc39a8, Slco5a1, Smad5, Snn, Sox4, Stbd1, Tbc1d12, Tcaf1, Tcf12, Tcim, Tdrkh, Tgm2,
Thsd7a, Timp3, Tmcc2, Tmem106b, Tmem132e, Tmem164, Tmem229a, Tmem47, Top2b, Tpm3-rs7, Trim44, Trp53i11, Ube2e2, Ube2ql1, Usp3, Vgll4, Vtn, Vwa5a, Vwa5b1, Wbp1, Zc2hc1a, Zeb1, Zfp334, Zfp946, Zswim6

Down-regulated or lower (250):
Zfp936, Sh3gl2, Arhgap30, Gm2004, Pcdhga1, Zfp264, Adad2, Dppa2, Gm12203, H2-M5, Ash2l, Tdrd1, Hsf2bp, Bin2, Tle7, Gm21036, Pianp, Zfp984, Zfp534, Accsl, Alyreffm9, Plekhd1, Actr3-ps, Fgf4, Cpne9,
Gm8935, Zfp985, Gm7972, Gm6723, Zfp998, Slc5a11, Noxred1, Syce3, Acer2, Psma8, Prr23a1, Ldhc, Nfatc2ip, Dppa5a, Dux, Pramel13, Mael, Rps4l, Gm8723, Ooep, Pramel49, Oas1c, Palm3, Gm7957, Ptchd3,
Pdcl2, Triml1, Tcl1, Bnc2, D1Pas1, Hsd17b14, GM14790, Septin1, Supt20-ps, Zfp42, Pnma5, Duxf3, Rpl34, Ttc39b, Gm10476, Slc37a1, Rhox5, Mtus2, Zscan5b, Tex14, Obox4-ps19, Fam169a, Akap1, Mindy1, Msh6,
Gnpda1, Alyreffm3, Tdrd12, Lpar5, Pramel36, Gm5134, Tdh, Gm11218, Pramel50, Gm14444, Impa2, Oas1g, Alyreffm2, Rec114, Adh4, Zfp988, Gm14418, Ppp1r36dn, Gm14402, Mylpf, Clcnkb, Gm14322, CN725425, Dmrt1, Obox4-ps21,
Nlrp4f, Clca3b, Gdpd4, Gm14419, Tcea1-ps1, Ndufb11b, Uba1y, Mnd1, Gm14401, Magea4, Prr23a3, Dhx16, Trim6, 4930447C04Rik, Nxf3, Cox8c, 1700030C10Rik, Stk31, Majin, Epop, Ddx4, Pla2g1b, Gm13147, Meioc, Mageb16,
Pramel31, Rnf125, Rpl10l, Gm13034, Hormad1, Cd3e, 1700019A02Rik, Gm6871, Jade1, Gm17067, Sycp3, Kat6b, Dnmt3l, Tfcp2l1, Alyreffm12, Gtf2h1, Fmr1nb, Tex19.1, Alyreffm4, Gm21411, Pycard, Rbmxl2, Ncoa3, Zbtb8a, Alg13,
AU018091, Cdcp1, Rex2, Rrn3, Gm15772, Triml2, Gm8701, Pml, Myh3, Enox1, Pnma6e, Nlrc4, Zfp978, Cimap2, Pecam1, Zfp986, Gm9343, Zfp1005, Rhox6, Tescl, Fbxo22, Zfp980, Gm5699, Gpa33, Gm17611,
Ifi27, Pramel19, Sycp2l, Zscan4b, Wbp2nl, Adad1, Tmprss12, Fam178b, Nlrp4a, Sycp2, Slc47a2, Zfp296, Pramel16, Gm16411, Osm, Rinl, Spn, Zap70, Zscan4a, Gm21033, Wdr95, GM13225, Morc1, Rpl29, Gm28503,
Dppa4, Pramel40, Dennd2c, Mybl2, Chrna9, Usp17ld, Pramel53, D630023F18Rik, Acsbg3, CAAA01093181.2, AC123873.1, Sema4b, Zfp979, Gm13228, Ube2dnl1, Plxdc1, Gm11543, Gab1, Esrrb, Pcsk6, Zfp600, Arl14epl, Gm14393, Grhl1, Manba,
Dnajc5g, Gm7293, Smim40-ps, Zfp987, Pnldc1, Gm2381, Anxa11, Bclaf3, Gm20541, AU022751, Tmem92, Prss45, Obox4-ps20, Cphx1, Zp3, Taf7l, Fam25a, Mta3, Gtsf1l, Gm13394, Zswim1, BC061212, Hspbap1, Polr3b, GM20425
